Gene set: LJP009 HT29 24H-SYK-inhibitor-10
Species: Homo sapiens
Database: Enrichr library LINCS L1000 Chem Pert
Set type: genes differentially expressed after treatment with a drug or compound
Resource: https://clue.io/

Up-regulated or higher (73):
- ACP5 (acid phosphatase 5, tartrate resistant)
- ADO (2-aminoethanethiol dioxygenase)
- ASAP2 (ArfGAP with SH3 domain, ankyrin repeat and PH domain 2)
- BEX4 (brain expressed X-linked 4)
- CCL18 (C-C motif chemokine ligand 18)
- CD44 (CD44 molecule (IN blood group))
- CD9 (CD9 molecule)
- CDKN1A (cyclin dependent kinase inhibitor 1A)
- COL11A1 (collagen type XI alpha 1 chain)
- COL4A3 (collagen type IV alpha 3 chain)
- COLEC12 (collectin subfamily member 12)
- CTSA (cathepsin A)
- DAAM2 (dishevelled associated activator of morphogenesis 2)
- DDIT3 (DNA damage inducible transcript 3)
- DDX17 (DEAD-box helicase 17)
- FGF9 (fibroblast growth factor 9)
- FHL1 (four and a half LIM domains 1)
- FN1 (fibronectin 1)
- FOLR1 (folate receptor alpha)
- GLS (glutaminase)
- GOLGA4 (golgin A4)
- GPR137B (G protein-coupled receptor 137B)
- GSDME (gasdermin E)
- H1-2 (H1.2 linker histone, cluster member)
- HCP5 (HLA complex P5)
- HOOK2 (hook microtubule tethering protein 2)
- HSPH1 (heat shock protein family H (Hsp110) member 1)
- IER5 (immediate early response 5)
- KDELR3 (KDEL endoplasmic reticulum protein retention receptor 3)
- MAPKAPK3 (MAPK activated protein kinase 3)
- MCOLN1 (mucolipin TRP cation channel 1)
- MFAP5 (microfibril associated protein 5)
- MINDY1 (MINDY lysine 48 deubiquitinase 1)
- MXRA5 (matrix remodeling associated 5)
- N4BP2L2 (NEDD4 binding protein 2 like 2)
- NEAT1 (nuclear paraspeckle assembly transcript 1)
- NFASC (neurofascin)
- NFIL3 (nuclear factor, interleukin 3 regulated)
- NRIP1 (nuclear receptor interacting protein 1)
- NUPR1 (nuclear protein 1, transcriptional regulator)
- OBSL1 (obscurin like cytoskeletal adaptor 1)
- PALLD (palladin, cytoskeletal associated protein)
- PAN2 (poly(A) specific ribonuclease subunit PAN2)
- PEG3 (paternally expressed 3)
- PHGDH (phosphoglycerate dehydrogenase)
- PIGP (phosphatidylinositol glycan anchor biosynthesis class P)
- PNKP (polynucleotide kinase 3'-phosphatase)
- PROM1 (prominin 1)
- PTGIS (prostaglandin I2 synthase)
- QPCT (glutaminyl-peptide cyclotransferase)
- RAB38 (RAB38, member RAS oncogene family)
- RAMP1 (receptor activity modifying protein 1)
- RARRES1 (retinoic acid receptor responder 1)
- RBP1 (retinol binding protein 1)
- RRAGD (Ras related GTP binding D)
- RXYLT1 (ribitol xylosyltransferase 1)
- SAT1 (spermidine/spermine N1-acetyltransferase 1)
- SF1 (splicing factor 1)
- SIDT2 (SID1 transmembrane family member 2)
- SLC2A10 (solute carrier family 2 member 10)
- SNHG32 (small nucleolar RNA host gene 32)
- SORBS3 (sorbin and SH3 domain containing 3)
- SOX4 (SRY-box transcription factor 4)
- SULF1 (sulfatase 1)
- TGM2 (transglutaminase 2)
- TPP1 (tripeptidyl peptidase 1)
- TRAPPC6A (trafficking protein particle complex subunit 6A)
- TTC3 (tetratricopeptide repeat domain 3)
- UBE3B (ubiquitin protein ligase E3B)
- VCAM1 (vascular cell adhesion molecule 1)
- VDAC1 (voltage dependent anion channel 1)
- VIM (vimentin)
- ZBED2 (zinc finger BED-type containing 2)

Down-regulated or lower (67):
ADI1 ADIPOQ ANGPT1 APOD AQP3 ATF5 C2CD5 CA12 CA2 CALML3 CDC42 CEBPA CFD CLC CX3CR1 CXCL10 EIF1AX ENO1 FASN FCGBP GAL GALC GALNT6 HBB HES1
IFI44L IL13RA2 JCHAIN KRT13 KRT15 LAMC1 LEPR LRRC17 MAP3K5 MARCKS MMP9 NAT1 NEDD9 NUDT4 PCK1 PLIN1 PLK1 POLB POLE2 PSIP1 PSMD11 PSMD5 PSME2 PTGES PXMP2
RGS2 RPL27A RTN1 S100P SCGB1D2 SCGB2A2 SLC12A2 SLIRP SNRPG STAT3 TAGLN2 TCN1 TENT5A TLR4 TMX1 TPM4 WNT5A
